Set: CPC005 A549 24H-vorinostat-10.0
Species: Homo sapiens
Database: Enrichr library LINCS L1000 Chem Pert
Set type: genes differentially expressed after treatment with a drug or compound
Resource: https://clue.io/

Up-regulated or higher (147):
- TAF1A (TATA-box binding protein associated factor, RNA polymerase I subunit A)
- GSC2 (goosecoid homeobox 2)
- CRH (corticotropin releasing hormone)
- DSN1 (DSN1 component of MIS12 kinetochore complex)
- C9ORF38
- DST (dystonin)
- FOSL2 (FOS like 2, AP-1 transcription factor subunit)
- ARF3 (ARF GTPase 3)
- IFI44L (interferon induced protein 44 like)
- ALAS1 (5'-aminolevulinate synthase 1)
- KLK3 (kallikrein related peptidase 3)
- AIRIM (AFG2 interacting ribosome maturation factor)
- HSPH1 (heat shock protein family H (Hsp110) member 1)
- CLASP2 (cytoplasmic linker associated protein 2)
- DAPK1 (death associated protein kinase 1)
- DSG2 (desmoglein 2)
- COPS8 (COP9 signalosome subunit 8)
- AOX1 (aldehyde oxidase 1)
- RELB (RELB proto-oncogene, NF-kB subunit)
- HERC6 (HECT and RLD domain containing E3 ubiquitin protein ligase family member 6)
- ABCB6 (ATP binding cassette subfamily B member 6 (LAN blood group))
- CREG1 (cellular repressor of E1A stimulated genes 1)
- BGN (biglycan)
- GP9 (glycoprotein IX platelet)
- MARS1 (methionyl-tRNA synthetase 1)
- SNX6 (sorting nexin 6)
- PLXND1 (plexin D1)
- SLC17A7 (solute carrier family 17 member 7)
- CARD8 (caspase recruitment domain family member 8)
- COL1A1 (collagen type I alpha 1 chain)
- COPZ2 (coat protein complex I subunit zeta 2)
- ALAD (aminolevulinate dehydratase)
- TAF7L (TATA-box binding protein associated factor 7 like)
- MPC2 (mitochondrial pyruvate carrier 2)
- ABRAXAS2 (abraxas 2, BRISC complex subunit)
- CINP (cyclin dependent kinase 2 interacting protein)
- VCAM1 (vascular cell adhesion molecule 1)
- BCL7C (BAF chromatin remodeling complex subunit BCL7C)
- DR1 (down-regulator of transcription 1)
- RAD50 (RAD50 double strand break repair protein)
- ZNF862 (zinc finger protein 862)
- CALCB (calcitonin related polypeptide beta)
- CA14 (carbonic anhydrase 14)
- KDM6A (lysine demethylase 6A)
- JAG2 (jagged canonical Notch ligand 2)
- TLL2 (tolloid like 2)
- LST1 (leukocyte specific transcript 1)
- APBB2 (amyloid beta precursor protein binding family B member 2)
- CCND2 (cyclin D2)
- ANGEL2 (angel homolog 2)
- NOTCH1 (notch receptor 1)
- OGFOD3 (2-oxoglutarate and iron dependent oxygenase domain containing 3)
- PPT1 (palmitoyl-protein thioesterase 1)
- XK (X-linked Kx blood group antigen, Kell and VPS13A binding protein)
- ANKRA2 (ankyrin repeat family A member 2)
- CNOT3 (CCR4-NOT transcription complex subunit 3)
- CA12 (carbonic anhydrase 12)
- BHMT2 (betaine--homocysteine S-methyltransferase 2)
- GUCY1B1 (guanylate cyclase 1 soluble subunit beta 1)
- HNRNPL (heterogeneous nuclear ribonucleoprotein L)
- HSPA4 (heat shock protein family A (Hsp70) member 4)
- ATXN2L (ataxin 2 like)
- ELP4 (elongator acetyltransferase complex subunit 4)
- PNP (purine nucleoside phosphorylase)
- PTMA (prothymosin alpha)
- CYP11B1 (cytochrome P450 family 11 subfamily B member 1)
- C1QA (complement C1q A chain)
- CNPPD1 (cyclin Pas1/PHO80 domain containing 1)
- BBX (BBX high mobility group box domain containing)
- CACNA1D (calcium voltage-gated channel subunit alpha1 D)
- CCNA1 (cyclin A1)
- IGHM (immunoglobulin heavy constant mu)
- LAP3 (leucine aminopeptidase 3)
- AAGAB (alpha and gamma adaptin binding protein)
- CNOT8 (CCR4-NOT transcription complex subunit 8)
- MPIG6B (megakaryocyte and platelet inhibitory receptor G6b)
- FBXO24 (F-box protein 24)
- PTPRC (protein tyrosine phosphatase receptor type C)
- ACAT2 (acetyl-CoA acetyltransferase 2)
- AP3D1 (adaptor related protein complex 3 subunit delta 1)
- P4HA2 (prolyl 4-hydroxylase subunit alpha 2)
- HMGXB4 (HMG-box containing 4)
- CSNK1G2 (casein kinase 1 gamma 2)
- MAP3K4 (mitogen-activated protein kinase kinase kinase 4)
- CDKN2A (cyclin dependent kinase inhibitor 2A)
- INKA2 (inka box actin regulator 2)
- ASS1 (argininosuccinate synthase 1)
- DPT (dermatopontin)
- CS (citrate synthase)
- IDS (iduronate 2-sulfatase)
- EMG1 (EMG1 N1-specific pseudouridine methyltransferase)
- FRS2 (fibroblast growth factor receptor substrate 2)
- C1orf116 (chromosome 1 open reading frame 116)
- GHR (growth hormone receptor)
- H2BC4 (H2B clustered histone 4)
- LSM14A (LSM14A mRNA processing body assembly factor)
- REEP4 (receptor accessory protein 4)
- BNIP3 (BCL2 interacting protein 3)
- ZNF329 (zinc finger protein 329)
- MINDY1 (MINDY lysine 48 deubiquitinase 1)
- CCNB1 (cyclin B1)
- ACOX1 (acyl-CoA oxidase 1)
- GTPBP3 (GTP binding protein 3, mitochondrial)
- NFIB (nuclear factor I B)
- CMPK1 (cytidine/uridine monophosphate kinase 1)
- NOP14-AS1 (NOP14 antisense RNA 1)
- ODR4 (odr-4 GPCR localization factor homolog)
- GK (glycerol kinase)
- ZNF91 (zinc finger protein 91)
- WNT7A (Wnt family member 7A)
- GNAI3 (G protein subunit alpha i3)
- EI24 (EI24 autophagy associated transmembrane protein)
- NRSN2 (neurensin 2)
- BCL6 (BCL6 transcription repressor)
- ITGA4 (integrin subunit alpha 4)
- KCNK10 (potassium two pore domain channel subfamily K member 10)
- RAB3GAP2 (RAB3 GTPase activating non-catalytic protein subunit 2)
- NAXD (NAD(P)HX dehydratase)
- CCNA2 (cyclin A2)
- AQP1 (aquaporin 1 (Colton blood group))
- ARHGAP35 (Rho GTPase activating protein 35)
- RNH1 (ribonuclease/angiogenin inhibitor 1)
- ARHGAP28 (Rho GTPase activating protein 28)
- C10orf95 (chromosome 10 open reading frame 95)
- CCKBR (cholecystokinin B receptor)
- COL6A3 (collagen type VI alpha 3 chain)
- SPDEF (SAM pointed domain containing ETS transcription factor)
- CEP104 (centrosomal protein 104)
- PAGR1 (PAXIP1 associated glutamate rich protein 1)
- COPS7B (COP9 signalosome subunit 7B)
- AHCYL2 (adenosylhomocysteinase like 2)
- COL18A1 (collagen type XVIII alpha 1 chain)
- APOE (apolipoprotein E)
- SZRD1 (SUZ RNA binding domain containing 1)
- DMTN (dematin actin binding protein)
- KAT2B (lysine acetyltransferase 2B)
- GOLGA1 (golgin A1)
- CD44 (CD44 molecule (IN blood group))
- CPNE3 (copine 3)
- CSAD (cysteine sulfinic acid decarboxylase)
- PLPBP (pyridoxal phosphate binding protein)
- CDYL (chromodomain Y like)
- DHRS12 (dehydrogenase/reductase 12)
- DDX52 (DExD-box helicase 52)
- WSB2 (WD repeat and SOCS box containing 2)
- C1QB (complement C1q B chain)
- NRTN (neurturin)

Down-regulated or lower (188):
AAK1, AASDHPPT, AASS, ABCF2, ACSF2, ACTB, ACTN4, ACVR1, ADAM11, ADAM28, ADD3, ADGRB1, ADGRE3, ADH5, AGER, AGRN, AIMP2, ALDOB, ALX3, AMD1, ANKRD12, AOX1, APEH, APOC4, AQP8,
AQP9, ARAP2, ARHGAP25, ARHGAP33, ARHGEF17, ASCL1, ASGR2, ATF4, ATP5MG, ATP5PD, ATRAID, B3GALT1, B3GNT3, BAHD1, BCR, BEND5, BHLHE40, BIN1, BLCAP, BLK, BLOC1S1, BMP6, BMP8A, BNC2, CACNA1I,
CALM1, CAMK2B, CAND2, CASKIN2, CASP10, CASP6, CCL5, CCNH, CCZ1, CD81, CDKN1C, CERS6, CES3, CGGBP1, CHD3, CHL1, CLDN7, CLEC7A, CLN3, CNOT7, COA1, COL8A1, CRB1, CRY2, CRYZ,
CTAG2, CTNND1, CTNS, CTRL, CUL4B, CYP1A1, DAXX, DCAF8, DDX3X, DEGS1, DGKA, DHRS2, DIRAS3, DMAC2L, DNAH17, DNAJC4, DNTTIP2, DOCK6, DSP, DUSP3, EHD1, EHMT1, EIF1AX, EIF4A1, EIF4G1,
ELF4, ELK4, EMX1, EP300, ERAP1, ERGIC3, ERVMER34-1, ESR1, EVX1, EYA2, FAM163A, FANCI, FBXO11, FBXO9, FDFT1, FERMT2, FKBP1A, FN1, FOSL1, FOXD2, FOXF1, FUBP1, GABRR2, GAPDH, GHITM,
GJD2, GMIP, GNG11, GPRASP3, H2AZ2, H2BC8, HAX1, HBB, HHEX, HLA-DMA, IKBKE, IL1A, ILF3, ITGA6, ITGB2, JMJD6, JPT2, KCND3, LINC01565, LRP3, LYRM1, MAPKAPK2, METTL4, MISP, MYL9,
NIPSNAP1, NOC2L, NOS3, NOSIP, NPAS2, OXSM, PCM1, PGM1, POLD4, POLR1HASP, POP4, PRB1, PSMC6, PTK2B, PUS7L, RAC2, RECK, RFX5, RPAP1, SH3BP5, SHB, SLC25A46, SMNDC1, SNHG20, STAT5B,
TAF6, TMCO1, TOP2A, TSKU, UBE2L6, UBE3C, URI1, USP14, UTP25, VPS72, XBP1, ZDHHC6, ZNF148
